Triclabendazole
Homo sapiens, Enrichr library LINCS L1000 Chem Pert Consensus Sigs

Set type: genes differentially expressed after treatment with a drug or compound
Resource: https://maayanlab.cloud/sigcom-lincs/#/Download

Up-regulated or higher (242):
ADAM12, ADD3, ADIPOQ, AGT, AHNAK2, AIM2, AKR1B1, AKR1C1, AKR1C2, AKR1C3, AMDHD2, ANK2, ANXA10, ARPC1B, ASNS, ASPN, ASRGL1, ATP13A3, ATP2A3, BPIFA1, C2CD5, CAVIN3, CCDC86, CCNE1, CDK2AP1,
CDS2, CEBPG, CFB, CFD, CFH, CHAC1, CILP, CLDN10, CLINT1, CLU, COL16A1, CP, CPT1A, CRIP1, CRY1, CSE1L, CTBP2, CTPS1, CTSA, CTSG, CXCL12, CXCL14, CXXC1, CYC1, CYCS,
CYP1B1, DACT1, DCK, DCLK1, DDX11, DDX39A, DEFB1, DIMT1, DKC1, DLX2, DNM1L, DOK5, EFHC1, EIF5, EMP3, EXOSC4, EYA2, FABP5, FAM13B, FAR2, FMO2, FOLR1, FRZB, FSD1, G0S2,
G3BP1, GAL, GAS1, GCH1, GCHFR, GNAS, GOLGA8A, GOLGA8H, GOT1, GPNMB, HACD2, HAMP, HAT1, HAUS7, HERC5, HMGCS1, HMOX1, HNRNPAB, HNRNPD, HOXB2, HP, HSD17B11, HSPA1A, HSPH1, IDE,
IFRD2, IL17RB, IMPA1, INA, INAVA, IRAK1, IRAK3, ISL1, ISYNA1, ITGB1BP1, KATNB1, KDSR, KLF2, L1CAM, LAIR1, LAMA2, LIMK2, LMO2, LPL, LYPD1, MAFB, MCM2, MCM4, MCM5, MCM6,
MEF2C, MEOX2, METRN, MFAP5, MGLL, MICALL1, MN1, MRPL3, MSLN, MTREX, MUC16, MUC5AC, MX2, MXRA5, NDN, NDUFV2, NEFM, NME1, NOP56, NR2F6, NRIP1, NUDT15, NUP107, NUSAP1, OSBPL8,
PBX3, PCNA, PCOLCE, PCOLCE2, PDE1A, PDE4A, PDGFRL, PEPD, PFKFB3, PGAM1, PIM2, PIP, PIR, PLAUR, PLIN1, PLK2, PLTP, PNMA2, PNO1, POLE2, PPIF, PPP1R1A, PRB1, PRDX3, PRDX4,
PROM1, PSCA, PSMC2, PTBP1, PTGER3, PTGES, PVALB, RAB5IF, RAD51, RAI2, RBBP8, RBM34, RBP4, RGS4, RGS5, RNASE3, RPL10, RUNX1, RUNX1T1, SERPINA5, SGCE, SHMT1, SINHCAF, SLC25A14, SLC25A32,
SLC39A14, SLC7A1, SLC7A7, SLPI, SMC1A, SNAI2, SOD2, SP3, SPINK1, SQLE, SRM, SRSF3, STC1, STC2, STK10, SUV39H1, TAGLN3, TCF4, TF, TFRC, THBS2, THY1, TIMP4, TMEM45A, TMX1,
TNFRSF10B, TOR1AIP1, TPM4, TPPP3, TWIST1, TXNDC9, TYMS, UAP1, UCHL1, UCP2, VPS35, WASHC4, WFDC2, XPOT, XYLT1, YWHAB, ZFR

Down-regulated or lower (243):
MRPS33 TTN STAP2 TMPRSS2 TARP GPER1 HLA-DQB1 ISG15 CCNG2 ATP8A1 MLLT3 SAT1 GREB1 ALDH1A1 RELN SLC26A3 CXCL11 CLDN8 SYT1 RGS10 NDUFA7 ATP5PD POLR2L DNAJA3 CXADR
CXCL10 TXNIP C1QB TM4SF1 SPP1 TPSAB1 IFI44 RAPGEF5 TCIM RAD23B CD1E DCTN3 DUSP5 A2M LBH MALL MYBPC1 TAOK3 LEF1 SELENOW PRR5L TGFBR2 PAGE4 COL4A5 CACNA1D
BEX3 SLC4A4 CD8A CUX2 HLA-DMB TCAF1 RAB38 CD9 BTG1 IFI27 SIRT3 GPSM2 RPS4Y1 KIAA0753 CST7 NXN SSX1 SLC27A2 TRIB2 VEGFC DDAH1 SCEL CSF1R PTCH1 IGSF6
NRP1 RHOC SRC TACSTD2 AGL EPB41L4B MYL1 LDB3 NVL MMP9 ENTPD1 DES NFIB PLA1A COL4A2 EIF1AY CLEC5A CCN1 RAB40B BCL11B LCK SMPX VAMP5 CAMK2N1 APOD
MARCKSL1 AREG NEDD4 DPP4 IL7R PHACTR2 NRCAM ALOX15B FCGR3B TOX3 CRYBG1 RHOB MYBL1 KLK3 WFDC1 C1QA ANXA1 NEDD9 SRGN LGR5 MICAL2 CADM1 SMYD3 TMSB15A TSC22D1
SFN AGRN ENO2 CHN2 WNT5A KLK2 DET1 NT5E LGALS1 RBP1 IFITM3 ATP11B MMP1 CDK19 ACYP2 RGCC TBX3 FN1 S100A8 IGFBP4 ABCC4 MRPS16 HPGD PFKL PRF1
S100A12 NECTIN3 BIN1 TPSB2 BANK1 MYLK TFPI PADI2 RNASE1 S100A9 TENM1 VDAC1 HS3ST1 KRT8 MS4A1 SORL1 CD99 IFI44L ECM1 ADARB1 LMO3 HOPX ANXA3 ALCAM CITED2
TNNC1 KCNJ2 IFITM1 HSPA8 ADPRM SCARB2 PSPC1 EZR TNIK RFTN1 PPBP NFATC3 RPS6KA2 IFI6 SLC1A1 CAST ABHD6 ACSM3 CACNA2D2 PLA2G7 MEX3D TIAM1 GNAI1 COL1A2 TIMM9
MYH3 CCN2 F2R LAMP3 GBP1 EAPP AGR2 MAP3K5 HLA-DOB DKK1 IRS1 RMND1 NPR3 MMP12 KRT6A HBB FCER1A CPA3 FLRT3 UGT2B17 KLRK1 MAP7 SPRR1B HMGCL CAVIN2
GSE1 TSPAN7 GJA1 VWF DIPK1A HTATIP2 ARID5B ZNF277 SPARCL1 ETHE1 CLIC3 PDGFC GZMH SCGB1A1 LTBP1 FSTL1 ARHGAP29 PRKCH
